# tiratricol-1412

Organism: Homo sapiens
Source: Harmonizome dataset CMAP Signatures of Differentially Expressed Genes for Small Molecules
Set type: small molecule perturbation
Association: gene-small molecule associations by differential expression of gene following small molecule perturbation
Measurement: gene expression by microarray

Increased expression (99):
- FKBP9 (FKBP prolyl isomerase 9)
- ZNF821 (zinc finger protein 821)
- MLN (motilin)
- GIPC1 (GIPC PDZ domain containing family member 1)
- FOXN3 (forkhead box N3)
- FBXO42 (F-box protein 42)
- APOC1 (apolipoprotein C1)
- DIP2C (DIP2 acetate--CoA ligase C (putative))
- TCF7L2 (transcription factor 7 like 2)
- ZNF747 (zinc finger protein 747)
- GLRX (glutaredoxin)
- BAHCC1 (BAH domain and coiled-coil containing 1)
- CAPRIN2 (caprin family member 2)
- ASPSCR1 (ASPSCR1 tether for SLC2A4, UBX domain containing)
- GJB4 (gap junction protein beta 4)
- UBOX5 (U-box domain containing 5)
- TM7SF2 (transmembrane 7 superfamily member 2)
- APOL6 (apolipoprotein L6)
- TSPAN13 (tetraspanin 13)
- SAP30L (SAP30 like)
- MAPKBP1 (mitogen-activated protein kinase binding protein 1)
- MST1 (macrophage stimulating 1)
- TRIM14 (tripartite motif containing 14)
- LPAR1 (lysophosphatidic acid receptor 1)
- RPL14 (ribosomal protein L14)
- CBFA2T2 (CBFA2/RUNX1 partner transcriptional co-repressor 2)
- ADAM8 (ADAM metallopeptidase domain 8)
- CASP10 (caspase 10)
- TCP11L1 (t-complex 11 like 1)
- RGS10 (regulator of G protein signaling 10)
- KMO (kynurenine 3-monooxygenase)
- LRBA (LPS responsive beige-like anchor protein)
- LMO3 (LIM domain only 3)
- PARM1 (prostate androgen-regulated mucin-like protein 1)
- TTLL4 (tubulin tyrosine ligase like 4)
- RASSF4 (Ras association domain family member 4)
- NEDD9 (neural precursor cell expressed, developmentally down-regulated 9)
- EPHX1 (epoxide hydrolase 1)
- XPNPEP3 (X-prolyl aminopeptidase 3)
- BMAL1 (basic helix-loop-helix ARNT like 1)
- POFUT2 (protein O-fucosyltransferase 2)
- PARG (poly(ADP-ribose) glycohydrolase)
- ADAMTS12 (ADAM metallopeptidase with thrombospondin type 1 motif 12)
- SCD (stearoyl-CoA desaturase)
- WDR13 (WD repeat domain 13)
- C1QTNF3 (C1q and TNF related 3)
- RARB (retinoic acid receptor beta)
- IRF2BP1 (interferon regulatory factor 2 binding protein 1)
- FKBPL (FKBP prolyl isomerase like)
- PRKCA (protein kinase C alpha)
- KRT17 (keratin 17)
- CLDN7 (claudin 7)
- MAN1B1 (mannosidase alpha class 1B member 1)
- SMAD5 (SMAD family member 5)
- LOC441601
- AP5Z1 (adaptor related protein complex 5 subunit zeta 1)
- ROCK2 (Rho associated coiled-coil containing protein kinase 2)
- CBX6 (chromobox 6)
- SFTPB (surfactant protein B)
- PTN (pleiotrophin)
- STAT4 (signal transducer and activator of transcription 4)
- PAK4 (p21 (RAC1) activated kinase 4)
- CAMK1G (calcium/calmodulin dependent protein kinase IG)
- RTL10 (retrotransposon Gag like 10)
- SLC20A2 (solute carrier family 20 member 2)
- OSBPL10 (oxysterol binding protein like 10)
- PTH1R (parathyroid hormone 1 receptor)
- PRDM2 (PR/SET domain 2)
- AAMDC (adipogenesis associated Mth938 domain containing)
- VAC14 (VAC14 component of PIKFYVE complex)
- OR7E47P (olfactory receptor family 7 subfamily E member 47 pseudogene)
- FMO4 (flavin containing dimethylaniline monoxygenase 4)
- CD320 (CD320 molecule)
- MINK1 (misshapen like kinase 1)
- FBXW4 (F-box and WD repeat domain containing 4)
- VARS1 (valyl-tRNA synthetase 1)
- SIGLEC5 (sialic acid binding Ig like lectin 5)
- ADA (adenosine deaminase)
- HEMK1 (HemK methyltransferase 1, mitochondrial release factors N(5)-glutamine)
- RAB28 (RAB28, member RAS oncogene family)
- CYB561 (cytochrome b561)
- LIN7A (lin-7 cell polarity scaffold A)
- ACTC1 (actin alpha cardiac muscle 1)
- CHST5 (carbohydrate sulfotransferase 5)
- TFE3 (transcription factor binding to IGHM enhancer 3)
- ACVR2A (activin A receptor type 2A)
- CCDC71 (coiled-coil domain containing 71)
- UNC45A (unc-45 myosin chaperone A)
- PLD2 (phospholipase D2)
- CES3 (carboxylesterase 3)
- ATG4B (autophagy related 4B cysteine peptidase)
- E2F4 (E2F transcription factor 4)
- ACACB (acetyl-CoA carboxylase beta)
- DUS2 (dihydrouridine synthase 2)
- CRTC1 (CREB regulated transcription coactivator 1)
- CROCC (ciliary rootlet coiled-coil, rootletin)
- ANKFY1 (ankyrin repeat and FYVE domain containing 1)
- MAFF (MAF bZIP transcription factor F)
- TIMM50 (translocase of inner mitochondrial membrane 50)

Decreased expression (100):
- KIFC1 (kinesin family member C1)
- TUBA3C (tubulin alpha 3c)
- SLC35H1 (solute carrier family 35 member H1)
- RWDD3 (RWD domain containing 3)
- DBF4 (DBF4-CDC7 kinase regulatory subunit)
- SNX6 (sorting nexin 6)
- FAM114A2 (family with sequence similarity 114 member A2)
- DYRK4 (dual specificity tyrosine phosphorylation regulated kinase 4)
- MKLN1 (muskelin 1)
- FCHO1 (FCH and mu domain containing endocytic adaptor 1)
- CHST10 (carbohydrate sulfotransferase 10)
- NABP2 (nucleic acid binding protein 2)
- TMEM62 (transmembrane protein 62)
- CFAP74 (cilia and flagella associated protein 74)
- CARHSP1 (calcium regulated heat stable protein 1)
- CTSD (cathepsin D)
- TRMT2A (tRNA methyltransferase 2A)
- HIVEP1 (HIVEP zinc finger 1)
- SCYL2 (SCY1 like pseudokinase 2)
- POMT1 (protein O-mannosyltransferase 1)
- CRIPT (CXXC repeat containing interactor of PDZ3 domain)
- CLTCL1 (clathrin heavy chain like 1)
- LPGAT1 (lysophosphatidylglycerol acyltransferase 1)
- PPM1G (protein phosphatase, Mg2+/Mn2+ dependent 1G)
- FANCF (FA complementation group F)
- OCEL1 (occludin/ELL domain containing 1)
- ENAH (ENAH actin regulator)
- KLHDC4 (kelch domain containing 4)
- PDIA3 (protein disulfide isomerase family A member 3)
- MPHOSPH8 (M-phase phosphoprotein 8)
- BBOF1 (basal body orientation factor 1)
- HACD3 (3-hydroxyacyl-CoA dehydratase 3)
- ASB8 (ankyrin repeat and SOCS box containing 8)
- ZNHIT2 (zinc finger HIT-type containing 2)
- SAMHD1 (SAM and HD domain containing deoxynucleoside triphosphate triphosphohydrolase 1)
- TET3 (tet methylcytosine dioxygenase 3)
- PEX26 (peroxisomal biogenesis factor 26)
- ACYP1 (acylphosphatase 1)
- MPDU1 (mannose-P-dolichol utilization defect 1)
- BAK1 (BCL2 antagonist/killer 1)
- TMEM106B (transmembrane protein 106B)
- IFT88 (intraflagellar transport 88)
- TFAP4 (transcription factor AP-4)
- SCN10A (sodium voltage-gated channel alpha subunit 10)
- MIS18BP1 (MIS18 binding protein 1)
- MT1HL1 (metallothionein 1H like 1)
- UBP1 (upstream binding protein 1)
- CNP (2',3'-cyclic nucleotide 3' phosphodiesterase)
- WWC2 (WW and C2 domain containing 2)
- MRPL33 (mitochondrial ribosomal protein L33)
- SHTN1 (shootin 1)
- CHRNB2 (cholinergic receptor nicotinic beta 2 subunit)
- MNS1 (meiosis specific nuclear structural 1)
- PTPRCAP (protein tyrosine phosphatase receptor type C associated protein)
- CASD1 (CAS1 domain sialic acid O acetyltransferase 1)
- SGK1 (serum/glucocorticoid regulated kinase 1)
- NXPH3 (neurexophilin 3)
- PGLYRP4 (peptidoglycan recognition protein 4)
- FAM168B (family with sequence similarity 168 member B)
- ATXN2 (ataxin 2)
- SESN1 (sestrin 1)
- KCTD3 (potassium channel tetramerization domain containing 3)
- AP1B1 (adaptor related protein complex 1 subunit beta 1)
- DHX8 (DEAH-box helicase 8)
- MGAM (maltase-glucoamylase)
- PTX3 (pentraxin 3)
- CSNK1G3 (casein kinase 1 gamma 3)
- TJP2 (tight junction protein 2)
- ERF (ETS2 repressor factor)
- PSTPIP1 (proline-serine-threonine phosphatase interacting protein 1)
- TMEM14A (transmembrane protein 14A)
- CWF19L1 (CWF19 like cell cycle control factor 1)
- CEND1 (cell cycle exit and neuronal differentiation 1)
- IDH1 (isocitrate dehydrogenase (NADP(+)) 1)
- TNKS2 (tankyrase 2)
- GUSBP3 (GUSB pseudogene 3)
- EIF2AK2 (eukaryotic translation initiation factor 2 alpha kinase 2)
- MAP1S (microtubule associated protein 1S)
- NT5DC3 (5'-nucleotidase domain containing 3)
- DDX31 (DEAD-box helicase 31)
- NAPG (NSF attachment protein gamma)
- PCF11 (PCF11 cleavage and polyadenylation factor subunit)
- FTH1P5 (ferritin heavy chain 1 pseudogene 5)
- GTF2F2 (general transcription factor IIF subunit 2)
- PRR13 (proline rich 13)
- LY75 (lymphocyte antigen 75)
- CTRL (chymotrypsin like)
- GMCL1 (germ cell-less 1, spermatogenesis associated)
- ECM1 (extracellular matrix protein 1)
- CSK (C-terminal Src kinase)
- EXOC5 (exocyst complex component 5)
- STARD8 (StAR related lipid transfer domain containing 8)
- ATAD5 (ATPase family AAA domain containing 5)
- RPL39L (ribosomal protein L39 like)
- BTK (Bruton tyrosine kinase)
- GIT1 (GIT ArfGAP 1)
- ZNF8 (zinc finger protein 8)
- ADAT1 (adenosine deaminase tRNA specific 1)
- ZEB2 (zinc finger E-box binding homeobox 2)
- CHST2 (carbohydrate sulfotransferase 2)
